STK24 knockdown 96h MCF7
Homo sapiens, Enrichr library L1000 Kinase and GPCR Perturbations

Set type: genes differentially expressed after knockdown, knockout, mutation or overexpression of the named gene
Resource: https://clue.io/

Up-regulated or higher (300):
ABCB9, ABCD1, ACTR5, ADAM3A, ADAM7, ADAMTS8, ADRA1A, ADRA1B, ADRA1D, ADSS2, AFG2B, AGRP, AKT2, AMT, APOBEC3C, ARHGEF9, ARL2BP, ASMTL-AS1, ASPHD1, ATN1, ATP5MC2, ATR, AVPR1B, BAZ2A, BCL2L10,
BEST2, BTF3, BTF3P11, BTRC, C1orf35, CAPN10, CAPN11, CAPN15, CARF, CBX8, CCDC57, CCDC9, CDHR2, CDKL5, CFTR, CHAT, CHRD, CHRNB4, CHST10, CLCN2, CNMD, COMT, COPS7B, CPS1-IT1, CPSF7,
CRISP1, CRISP2, CRYBA4, CRYBG2, CSN1S1, CSN2, CSN3, CST8, CT55, CYLC1, DCAF15, DCC, DEFB126, DGCR8, DGKQ, DHX34, DISC1, DLX6, DNAH2, DOK4, DPF3, EDDM3A, EDDM3B, EEF1G, EFNB1,
EIF1B, EIF3E, EIF4A1, ELAC1, ELSPBP1, ESS2, EYA3, FAM120C, FAM186A, FAM204A, FAM86C1P, FBXO21, FBXO24, FBXW10B, FEM1B, FGD1, FOXB1, FOXJ2, FRMD4B, GAB1, GABRR1, GAK, GAS8-AS1, GLI2, GLRA1,
GNA11, GNAT1, GP6, GPR75, GPS2, GPT, GPX5, GRIA4, GRIN2C, GSG1, GTPBP1, GUCY2D, H2AP, H3C1, HEMK1, HES2, HEXA-AS1, HGD, HIC2, HOXA11, HOXA6, HOXA7, HOXD9, HRK, HS3ST3B1,
HSP90AA1, IDUA, IFNA8, IL12A, IL23A, INPP5B, INSL5, IRF3, ITGB1, KCNAB3, KCNC4, KIR2DL4, KIR3DL1, KIR3DS1, KLHL35, KLHL4, KMT2D, KMT5A, KPNA2, KRT37, KRTAP5-9, KYAT1, L3MBTL1, LARP4B, LOC100134713,
LPCAT3, LRRC14, LRRN2, LYZL6, MAPK8IP3, MAT2A, MAU2, MED25, MED27, METAP2, METTL16, MFAP3L, MIER2, MINK1, MLL4, MLLT10, MORC1, MOS, MSC, MUSK, MYCNOS, MYO15B, MZF1, NCLN, NECAB3,
NELFA, NME1, NOL12, NPC1L1, NPFF, NPHP1, NPHP4, NR5A1, NT5M, NUP214, NUP88, OBP2A, OR2B6, OR2J2, OR2W1, OSBPL7, OXCT2, P2RX2, PAK4, PAX3, PCDHGA9, PCDHGC3, PCIF1, PCNX2, PDE11A,
PDE12, PDE6A, PEMT, PGAP2, PHKA2, PIDD1, PIWIL2, PLA2G6, PLA2R1, PLEKHH3, POLR2A, PPARA, PPARD, PPFIA3, PPIL2, PPP4R2, PPP4R4, PRDM12, PRM2, PTGDR, RAB11FIP5, RAB40AL, RBM34, RBMXL2, RBPJL,
RELA, RFX1, RHO, RPL10, RPL17, RPL29, RPL8, RPS14, RPS15A, RPS27A, RPS28, RPS7, RRN3P1, RS1, S1PR2, SCNN1D, SCTR, SENP3, SEPTIN9, SETD4, SH3BP2, SIN3B, SLC49A3, SLC67A1-AS, SLC6A2,
SLC7A8, SP3P, SPAG11B, SPATA31C2, SPHK2, SPINT3, SPR, SSTR4, STRN4, SUPT5H, TAAR5, TADA2A, TAF4, TBC1D17, TBX1, TEX11, TKFC, TNKS, TRD, TRIM46, TRIM5, TRIO, TRMT1, TRMT2A, TRMT44,
TRPC7, TTC38, TTTY2, TUBA1C, TUBAL3, TUBG2, UBA7, UBC, UBE2I, UCN, URB1, UTF1, VAC14, VENTX, VPS45, WRAP53, YWHAE, YY2, ZC3H11A, ZG16, ZNF10, ZNF235, ZNF276, ZNF692, ZZEF1

Down-regulated or lower (300):
FDPS KRT84 MVB12B EXOSC7 PIK3R4 FXR1 ASTE1 VHL DIPK2B CEP162 CFAP68 ACTG1 PCDH11X IL12B ULK4 MROH9 SEC14L3 PRKAA2 RNGTT CDH12 CFAP74 FMO6P CDKL2 ADAM18 RPS17
OR1E1 WDTC1 OR1A2 KSR1 TRPM8 NR2E3 MT1HL1 PCDH11Y MS4A2 ADCK2 RPL12 ADARB1 FOXN3-AS2 ANK1 ZNF41 PXDC1 HECW1 REG1CP CORO7 ZNF157 ZIC4 IDI2-AS1 RXRG SSX7 GOLGA8G
CHRNB3 POLR1D MTMR8 TSR2 JAK3 XIAP USP49 SLC25A30 PCBP3 KRT38 CEACAM21 RING1 LRRC37BP1 FAM66D SYT12 MACO1 OPRM1 DMP1 TBCCD1 DOHH ATXN8OS CRHR1 MFN1 CDH20 TNR
HNRNPA1 SNAPC5 PLAA TAS2R13 DNAI7 KCNIP2 RAPSN PAX4 MYO3A PLAAT2 DNAI1 CYSLTR1 TBC1D29P HTATSF1 ACHE MASP1 POU6F1 PKM MIP SCIN SLC33A1 APC TRIM26 GPR107 TRIP11
GUCA1B ZC3H7B CABP2 SCN11A FAM224A ST3GAL4 BMS1 AIPL1 GPR12 RPA4 RIPK1 PPP1R3A SNW1 IFNA10 IL17A KCNA1 PRKACG EDA KRT36 RPL5 IMPG2 ZNF221 PRPF18 OR2H2 DRD5
MINDY2 RBFA MRTFA KIR3DX1 AFF2 NOS1 ATP12A PSIP1 TADA3 SLC39A9 RPL13A CFAP46 HNRNPA3P1 AKIRIN2-AS1 QSER1 SYN3 RBMY2FP PPP6R1 LANCL2 HCN4 DRD2 ILRUN KCNQ3 ZNF154 NQO2
NR6A1 RNF122 TACSTD2 GRIP1 TRMO IFNA16 TEKT2 PTPRJ IMPG1 OPN1SW THAP3 NOX3 DNAH9 SEC14L5 GPATCH2L MSH3 PEAK1 MAML3 IFT46 MAN1A2 BPHL LOC729164 FIS1 CNTN6 OR12D2
INO80D TMPRSS5 AVPR1A OR10H1 TMED1 RPGRIP1 VIPR2 OR52A1 CACNG5 SNAPC3 CENPC KIAA0319 FARS2 KIF1C CIB2 MYO7B TACR1 RPS6 SEMA7A ALDOAP2 RPL24 WRNIP1 KCNA4 MAK KHDRBS2
MCF2L2 MAP3K13 RRH C10orf95 PTGIR FGF23 HMGCL ODAD2 USP33 HRH4 RPL7 ZNF236 ANKS1B FLRT1 ABCF1 CCIN LOC57399 RPL4 C11orf16 CCDC40 LINC01558 LCOR PCDHA2 ADAM30 RPS16
SPEF1 MMP20 SDHB STX7 RGR ZNF197 EFHC2 SLCO5A1 SPAM1 MYH15 EPM2A GP2 CDC5L CSK SLC6A4 KNL1 IQCB1 SMG5 MYT1 DNAAF1 MTOR HYDIN MRPS18B ACKR2 AVPR2
DHX16 KCNJ5 CYP2U1 ASS1 GLRA3 NPFFR1 EIF2B5 H2AZ1 IL16 TRNAU1AP GCC1 PCYT1B RAD21L1 HSPE1 TRPC6 INE1 UBE2D4 BABAM1 CHM TTLL5 DDR1-DT LOC400084 TNFSF12 SIGLEC5 ARFGAP2
PDIA2 PACS2 IQCK TLR8 MAGEC2 MTNR1A SIRT5 PRY FOXJ1 TPT1 EIF2B2 UBXN1 ALX3 VPS8 DUSP3 PSG1 ATG13 MKRN3 DSTYK ZNF629 USH2A STRN F2RL3 NARF GALK2
